# A549 PREDNISONE 100NM 24H

Organism: Homo sapiens
Source: Enrichr library Sciplex Drug Perturbation Signatures 2025
Set type: genes differentially expressed after treatment with a drug or compound
Resource: https://jaspar.elixir.no/

Up-regulated or higher (499):
AAK1, AASDHPPT, ABCC2, ABHD2, ABHD3, ABLIM1, ABTB3, ACADVL, ACBD4, ACLY, ACTN4, ACYP2, ADD1, ADNP, AFF4, AGAP1, AHCTF1, AHI1, AHNAK, AHNAK2, AKAP9, AKR1B10, AKR1C3, ALDH3A1, AMMECR1,
ANKRD11, ANKS1A, ANLN, ANXA1, ANXA2, AP2M1, AP3B1, ARF3, ARFIP1, ARHGAP11B, ARHGAP17, ARHGAP22, ARHGAP24, ARHGEF12, ARIH1, ARL4C, ARMC8, ARMH3, ARPC2, ARPC3, ASCC1, ATP2A2, ATP2B1, ATP2B4, ATP5F1B,
ATP5MK, ATP8B1, ATRX, AXIN1, B3GALNT2, BABAM2, BAZ1A, BAZ1B, BAZ2A, BBX, BCL2L13, BICD1, BIRC6, BRCA1, BRI3BP, BRIP1, BTBD9, CACNA2D1, CADM1, CALM2, CALR, CAMK2D, CAMSAP1, CAPN2, CAPNS1,
CAPZB, CARMIL1, CASK, CAVIN1, CBX1, CBX3, CCAR1, CCDC57, CCND1, CCNT1, CD99L2, CDH2, CEMIP2, CENPK, CENPX, CEP290, CFAP44, CFDP1, CLASP1, CLASP2, CMSS1, COG4, COL18A1, COL26A1, COL5A2,
COLGALT1, COMMD1, COMMD10, COX11, COX4I1, COX6B1, COX8A, CPEB4, CPSF2, CREBBP, CTCF, CUEDC1, CYP1B1, CYRIB, DCAF5, DENND5B, DENR, DIAPH1, DMXL2, DNAJA3, DNAJB1, DNM1, DOCK10, DPYSL2, DSTN,
DTL, DUS2, DYNC2H1, DYNLL1, EBF1, EEF2, EIF1, EIF2B3, EIF3B, EIF4B, EIF4G1, EIF5AL1, EIF5B, ELOVL5, EML4, ENAH, ENDOV, ENO1, EPB41, EPB41L5, EPDR1, EREG, ETF1, ETFA, EVL,
EXOC4, EXT1, FAF2, FAM120A, FASN, FBXL7, FBXO17, FEZ2, FLNA, FLNB, FRAS1, FTO, FTSJ3, G2E3, G3BP1, GAN, GANAB, GAPDH, GCLC, GCLM, GDAP2, GIGYF2, GNAQ, GNB1, GNPDA1,
GOLGA2, GOLM2, GPHN, GPR75-ASB3, GPS2, GPX2, GRIN2B, GRIN2D, GSE1, GSTP1, H1-10, H2AZ1, HACD3, HAUS2, HDAC4, HDLBP, HEATR5B, HFE, HIBADH, HILPDA, HKDC1, HMMR, HNRNPU, HP1BP3, HSD17B14,
HSP90AA1, HSP90AB1, HSPB1, ICE1, IDE, IGF2BP3, IGF2R, IL17RA, IMMP2L, INTS6, IQCB1, IQGAP2, IRAK1, ITPRID2, JAKMIP3, JAZF1, KCNK1, KDM2A, KLF7, KNTC1, KPNB1, KRT18, KRT7, KRT8, KRT81,
KYAT1, LAMB1, LAMP2, LARP1, LARP1B, LDHA, LDHB, LIMCH1, LLPH, LMAN2, LPP, LRP10, LRP8, LRRFIP1, LSM14A, LYN, LYPLA1, MACROD2, MAN2A1, MAP1B, MAP2K1, MAP4, MAP7, MAPK9, MAST2,
MBNL1, MBOAT7, MBTD1, MCM6, MECR, MED14, MEF2A, MEGF8, MGST1, MGST3, MICU1, MIS18BP1, MITF, MKI67, MKNK2, MLEC, MMAB, MMS22L, MORC4, MOSMO, MRPS27, MRPS34, MRTFA, MSH3, MSN,
MTCL1, MTCL2, MTFR1, MUC5AC, MYO10, MYO1B, MYO1E, MYO5C, MZT2B, NAP1L4, NBR1, NCAPD2, NCOR2, NDUFS1, NEBL, NEDD4L, NEIL3, NFYC, NLK, NONO, NPLOC4, NPM1, NR6A1, NRP1, NSD3,
NSMAF, NT5C2, NUCKS1, NUFIP2, NUP133, NUP155, OIP5, P4HA1, PA2G4, PAICS, PANK2, PARD3, PARK7, PARN, PATJ, PBX1, PCDH9, PCNX1, PCSK7, PCYOX1, PDE4B, PDE7B, PDE8B, PDGFD, PEPD,
PFN1, PHF12, PHF14, PHYKPL, PLEKHA7, PLS1, PLXNA2, PNKP, POLR2E, POLR2J3, POLR2L, POTEF, PPARG, PPM1G, PPP3CA, PPP6R2, PRAG1, PRC1, PRELID2, PRKCA, PRKD1, PRKDC, PRR11, PRRC2B, PSD3,
PSMB5, PSMD1, PSMD12, PSMF1, PTCD3, PTK2, PUM3, PVR, QRICH1, RAB10, RAB34, RABL3, RAD54L2, RBFOX3, RBM26, RBMS2, RCC2, RERE, RNASE3, RND3, RNF213, RNF217, RNGTT, ROCK2, RPL13A,
RPL18, RPL34, RPL36, RPL4, RPLP1, RPN1, RPN2, RPS14, RPS19, RPS2, RPS3, RPS5, RPS6KC1, RXRA, S100A6, SAR1B, SBNO1, SCAF8, SCAPER, SCD, SCFD2, SDHB, SDHC, SEC62, SELENOI,
SEMA4B, SETD3, SETD5, SFSWAP, SH3PXD2A, SIPA1L1, SKIC3, SLC1A5, SLC25A12, SLC2A6, SLC31A1, SLC52A2, SLC7A11, SLK, SMARCC1, SND1, SNTB2, SNX8, SOS2, SPG11, SREBF2, SRPK1, SSH2, SSRP1, STAT1,
STAU1, STAU2, STIP1, STK24, STRN, STX6, SUGP2, SUMO2, SUPT16H, TANGO6, TAPBP, TBC1D20, TBC1D4, TBCD, TCOF1, TFDP2, TGOLN2, THEM4, THSD7A, TIMELESS, TKT, TLN1, TMBIM6, TMEM131L, TMEM44,
TMPO, TMSB10, TNRC6A, TNS3, TOP1, TPI1, TPM2, TRIM56, TRRAP, TSR1, TTI1, TTL, TUBA1B, TUBB, TXLNG, TXN2, UBAP1, UBAP2, UBAP2L, UBC, UBE2B, UBE2G1, UBE2Z, UBL4A, UCHL1,
UGDH, UVRAG, VAC14, VCL, VIM, VMP1, VTI1A, WDR45, WNT7B, WWTR1, XPO4, XPO5, XRCC5, XRRA1, ZC3H13, ZFAND3, ZFP64, ZKSCAN1, ZMYND8, ZNF251, ZNF292, ZNF680, ZNF789, ZXDC

Down-regulated or lower (500):
AATF, ABCC1, ABCC3, ABCC4, ACIN1, ACSL3, ACTN1, ACTR2, ADAM17, ADCY8, ADCY9, AFF1, AFTPH, AGR2, AKR1C1, AKR1C2, AKT3, ALCAM, ALDH1A1, AMOTL1, ANAPC4, ANAPC5, ANK3, ANKFY1, ANKRD17,
ANXA7, AP2B1, AP3D1, APMAP, AQP3, ARFGEF2, ARHGAP12, ARHGAP35, ARHGAP5, ARHGEF1, ARHGEF11, ARHGEF28, ARID1A, ARID1B, ARSD, ARTN, ASPM, ATE1, ATG7, ATM, ATP1B1, ATP1B3, ATP9A, ATRN, ATXN1,
AVL9, AVPI1, B4GALT1, BAIAP2L1, BCAP31, BCAS3, BMPR1B, BMPR2, BRAF, BSG, BTBD7, CA12, CACNA1D, CALD1, CALU, CAND1, CARHSP1, CBFA2T2, CCDC91, CD151, CD44, CD46, CDC123, CDC27, CDC42BPA,
CDC42SE2, CDK13, CDK17, CEACAM6, CELF1, CENPF, CENPP, CEP55, CHCHD2, CHORDC1, CLASRP, CLCF1, CLIP1, CMTM4, CNNM2, CNTNAP3B, COG5, COL4A3, CP, CPSF7, CRIM1, CRK, CRLS1, CSE1L, CSGALNACT1,
CTSA, CTSD, CTSL, CUX1, CYP24A1, CYP2S1, CYP4F11, DAPK1, DCAF6, DCAF7, DCBLD2, DDB2, DDX18, DENND4A, DENND4C, DENND5A, DGKD, DHDDS, DHRS3, DHX34, DIAPH2, DIP2B, DKK1, DNMT3A, DNPEP,
DOCK5, DROSHA, DSG2, EFTUD2, EHBP1, EIF2AK2, EIF3I, EIF3J, EIF4G3, ELF3, ELK4, EPHA2, EPN2, EPS8, ERBB3, ERBIN, ERC2, ERRFI1, ESYT2, ETV3, EXOC6B, FAM107B, FAM114A1, FAM117B, FAM13B,
FBXL17, FBXL2, FGA, FGB, FGFR1, FGG, FHIT, FILIP1, FN1, FNDC3B, FOCAD, FOXK2, FOXP1, FRMD4A, FTL, FUBP3, G3BP2, GATAD2B, GBE1, GCC2, GDNF, GGA2, GGNBP2, GLG1, GLYR1,
GMDS, GNE, GOLGA4, GOLM1, GOLPH3, GPAA1, GPATCH8, GPCPD1, GPRC5A, GRAMD1A, GRAMD1B, GRB10, GRID1, GSR, GTF2F1, GULP1, H4C3, HEATR1, HECTD1, HERC1, HGSNAT, HIP1, HIPK3, HMGA2, HNRNPC,
HNRNPM, HSPA9, HSPD1, IBTK, ID1, IGF1R, IGFBP3, IGFBP4, IGSF1, ILRUN, INVS, IP6K2, IRS2, ITFG2, ITGAV, ITGB5, KANK1, KCTD20, KDM3B, KDM5B, KIAA0319L, KIDINS220, KIF3B, KIF3C, KLF5,
KLHL22, KLHL5, KMT2E, KYNU, LAMA5, LARGE1, LARS2, LDLRAD4, LGR4, LHFPL2, LIMS1, LIPH, LLGL2, LMAN1, LMNB2, LPGAT1, LRIF1, LRMDA, LRP5, LRRFIP2, LRRK2, LUC7L3, MACROH2A1, MAGI2, MAP3K2,
MAP3K5, MARF1, MARK3, MAST4, MAVS, MBTPS1, MCTP1, MCU, MDM2, MEIS3, MISP, MKLN1, MLLT3, MPG, MRPL13, MSI2, MTG2, MTUS1, MUC5B, MUSK, MYADM, MYO18A, MYO5A, MYO9A, MZF1,
NCKAP5, NCOA7, NCOR1, NDUFAF6, NF1, NFAT5, NFE2L2, NGLY1, NINL, NOSTRIN, NPAS2, NQO1, NR4A1, NRG1, NUDCD3, NUMB, NVL, ODR4, OGA, OPHN1, ORC4, P3H4, PAFAH1B2, PALLD, PAN3,
PAPOLA, PAPPA, PAPSS2, PCCA, PCM1, PDE3A, PDE4D, PDE7A, PDE8A, PDIA6, PDXK, PDZD8, PERP, PHC3, PHF3, PHGDH, PIGL, PIKFYVE, PITPNA, PITRM1, PLCB1, PLD5, PLEKHH2, PLPP1, PM20D1,
PMEPA1, PMM2, POC1B, POLG2, POLR2A, PON2, PPIB, PPP1R12B, PPP1R9A, PPP4R1, PPP6C, PRKCE, PRKCSH, PROCR, PRTG, PTBP3, PTEN, PTGR1, PTGS2, PTPN12, PTPRA, PTPRJ, PTPRK, PUM1, PWP1,
QKI, QSER1, R3HDM1, RAB1A, RABEP1, RABGAP1, RABGAP1L, RALY, RAP1B, RAP1GAP2, RAPH1, RARRES1, RASAL2, RBM39, RBM5, RC3H2, RFWD3, RFX7, RHPN2, RNF13, RNF145, RNF168, RNF19A, ROCK1, RORA,
RPL12, RPL19, RPL37, RPL37A, RPL7L1, RPLP0, RPS18, RPS21, RPS29, RPS6, RSRC2, SCAP, SCMH1, SEC24D, SEC63, SEPTIN9, SERINC1, SERPINE1, SETX, SFPQ, SFTPA2, SGO2, SH3D19, SHLD1, SIK2,
SIK3, SIPA1L3, SLC12A2, SLC12A6, SLC22A3, SLC38A9, SLC39A11, SLC3A2, SLC7A5, SLMAP, SMAD2, SMARCA1, SMARCC2, SMC6, SMG1, SMG6, SMOC1, SMOX, SP3, SPAG9, SPG7, SPIDR, SPPL2A, SREK1, SRGAP1,
SRSF11, SSH1, SSR3, ST6GAL2, STAT3, STXBP5, SUMF1, SUPT3H, SUPT6H, SYAP1, SYT1, TACC2, TANC2, TAOK1, TAOK3, TBC1D5, TBC1D8, TBL1X, TCF12, TCF7L2, TCP1, TFPI, THOC2, THRB, THSD4,
TIAL1, TM9SF3, TMEM245, TMTC2, TNFRSF10B, TNFSF15, TNPO1, TNRC18, TP63, TPM4, TRA2A, TRAP1, TRIM37, TRPM7, TTC28, TUT4, TXNRD1, UACA, UBB, UBE2H, UBE2K, UBE2R2, UBE2S, UBR4, UBR5,
UCK2, UNC93B1, USP15, USP25, USP32, USP34, USP36, USP53, VCP, VPS13A, VPS35, VPS41, VPS54, WDR44, WRN, WWC2, XIAP, YWHAQ, YWHAZ, ZBTB20, ZFAND6, ZFC3H1, ZFHX3, ZMYM2, ZNF704
